# BRD2

Organism: Homo sapiens
Source: Harmonizome dataset LINCS L1000 CMAP CRISPR Knockout Consensus Signatures
Set type: gene perturbation
Association: gene-gene associations by differential expression of gene A following perturbation of gene B
Measurement: gene expression by L1000 assay

bromodomain containing 2. This gene encodes a transcriptional regulator that belongs to the BET (bromodomains and extra terminal domain) family of proteins. This protein associates with transcription complexes and with acetylated chromatin during mitosis, and it selectively binds to the acetylated lysine-12 residue of histone H4 via its two bromodomains. The gene maps to the major histocompatability complex (MHC) class II region on chromosome 6p21.3, but sequence comparison suggests that the protein is not involved in the immune response. This gene has been implicated in juvenile myoclonic epilepsy, a common form of epilepsy that becomes apparent in adolescence. Multiple alternatively spliced variants have been described for this gene. [provided by RefSeq, Dec 2010] (NCBI Entrez Gene Database, 6046)

Increased expression (249):
IGFBP5, H2AC6, H2BC5, CIRBP, RHOB, H1-2, ID2, HMOX1, H2BC12, SLC25A4, TRIB2, PPP1R3C, TUBB6, TPD52L1, OPN3, REG1A, RGS4, AKAP12, TFF1, CSRP2, GPRC5A, SLC6A8, CADM1, BLNK, GPX1,
H2BC9, BTG1, IGFBP2, RSRP1, ATP10D, SCGB2A2, H2AC8, RFC5, DNAJA3, SERPINE2, CHI3L1, ALDH1A1, VSNL1, KLF2, PFKM, ATF5, H2AC25, TUBB2A, SQSTM1, DMBT1, NADK, DHRS2, DNM1L, TFF3, JCHAIN,
NMU, CD55, FBXO21, MGP, G3BP1, VNN1, TSPAN13, AKR7A3, GALE, PLCB3, MPHOSPH8, ALDOB, TMT1A, SLC35D1, TIA1, FGFR3, POLDIP2, PSAP, ATF3, KYNU, PCDH9, ABCC5, CRK, TCL1A, SLC38A2,
AMMECR1, APOC1, POR, H2AC14, AGL, BTG2, RESF1, TM7SF2, GATA6, CAPN3, S100A13, PIP5K1B, DHRS3, RAMP1, ALOX5, STAT1, CD9, SERPINA5, IPO13, REG3A, EEF2, NOP56, CA12, IL1RN, SMARCA5,
ARNT2, NXF1, NQO1, NAXD, CDC20, DUOX2, ADM, LCN2, CYCS, TMEM259, MZB1, CTR9, CCL5, FABP6, EIF4A3, ELP1, EIF5, CENPU, CCNL2, MAGEB2, MYC, ATP6V1G1, CCS, EPHA4, ID3,
WASHC4, FOXN3, NOSIP, CDC37, TST, LBH, IFI6, AKR7A2, BIK, PLCG2, MKNK2, ISG20, IL7R, CYP2E1, MCOLN1, MFSD12, ZKSCAN1, TMEM134, SLN, BECN1, DNAJB6, MFAP3L, KMO, NRDC, PFKL,
CTBP2, NT5DC2, H2AC13, PBXIP1, PRDX1, PPP3CA, P4HB, NPL, FOXD1, NAGK, MUC5B, PTP4A1, SOX4, AOPEP, SRD5A1, LDLRAP1, DDIT4, STX7, DHTKD1, RPS5, PDZK1IP1, SOBP, CKS2, HSPA6, MCM2,
ANAPC5, PEX6, C5AR1, NDUFA8, ROBO1, CXCL3, POP5, RARRES1, PYGB, GLA, DEPTOR, CENPE, QDPR, BAG1, TXNRD1, LTF, NOP2, PSCA, AKR1A1, EZR, EPHB2, GPRC5B, CPS1, APMAP, SMC6,
CITED2, CBR1, TNFSF9, C14orf132, USO1, DGLUCY, GSTP1, PAPOLA, ABCC10, AKIRIN1, ALDH2, CLCN3, UBE2G2, XPC, PILRB, COG4, SOD2, SPG7, IRF9, ODC1, FTH1, ALDH3A2, ANXA4, LRPPRC, HPS5,
GALC, SESN1, ZNF185, LGMN, UBE2S, BTBD3, FCGR2B, GEM, TBC1D9, CD52, IDO1, ID1, HMMR, SCLY, AK1, S100A7, RAD23B, OFD1, GZMA, CARS2, GUCY2C, LRRC17, FGG, BSCL2

Decreased expression (249):
TM4SF1, TSPAN4, SORBS3, APOD, MXRA5, DMAC2L, NNMT, NUCB2, CCNA2, PSMB8, PCCB, TFPI2, IL27RA, FXYD5, FBN2, ARHGDIB, MANSC1, VAMP8, SLIT2, MUC16, ARMCX1, CASD1, LAMC2, GRIA2, S100A2,
IFITM2, SLC4A4, ARHGAP29, ACKR1, LGALS13, FSTL1, XPO7, TSPAN7, G0S2, SQOR, CTSZ, CLIC1, PAM, SPARC, CXCL14, VPS28, SLC75A1, GSTZ1, SUMO3, SPRY2, ABCB1, KRT14, MCUR1, CHRDL1, ANXA3,
TPBG, MLLT11, MICAL2, TMEM176B, GOLT1B, RIN2, MXRA7, MT1M, S100A10, TJP2, GPM6A, KRT17, ACAT2, LPP, MPPED2, TMEM176A, ENPP2, LY6E, AXL, PXMP2, TNIP1, RTN1, PUF60, SUV39H1, HDGFL3,
PROCR, FMO2, E2F3, SLC35G2, AMOTL2, ANP32E, CD200, RASA4, SERPING1, MAOA, SALL2, SLC2A3, TIMM17B, AREG, MSN, SCD, PDLIM2, PRKCA, SERPINA1, MATN2, CX3CL1, BHLHE41, PCLAF, RCAN1, PFDN4,
GBP2, PKIG, MCTP1, STEAP1, USP12P1, TBL1XR1, HEY1, CRTAP, TAF9B, GPX3, ACTA2, NF1, MAPK13, C1S, DEK, POSTN, PCOLCE, CRABP1, PIP, MPDZ, SOX17, PLCE1, PRNP, NTAQ1, ZBTB16,
SSPN, PLAT, PCBD1, MOK, CLDN5, FERMT1, COL4A1, BEX3, LGALS8, NBN, NXT2, LSM2, GUCY1B1, KRT5, SAMD4A, TP63, DCTN6, IFITM1, CASP4, RRM1, APOBEC3B, MAPK6, ADCY3, MRPL19, FBLN2,
GLRB, QPRT, MFAP2, ADGRF5, NR1H3, NSD2, LMAN1, PCP4, ITM2A, SELENBP1, MGLL, LPGAT1, KRT19, FGF9, ADK, HDAC9, CCND2, CD99, RTN2, UBE2E3, RPL39L, SLC24A1, BLVRA, RAI2, AGRN,
MYO6, PFN1, DCTN3, PMF1, ITPR3, IRX5, FRMD4B, TYMS, AQP8, FTO, TAPBP, ADGRL3, MS4A12, PLCXD1, AKT3, PRKD3, PTPRM, MDC1, CRIM1, NKX2-1, CHD7, DCK, LSM5, ELF4, PUDP,
NXN, GSAP, GNAL, ZNF512B, EPB41L3, FMO5, TRIB3, SLC2A4RG, HMGA1, SPART, NR1D2, SUCLG2, HDGF, CRYAB, MT1F, GRAMD2B, IFNG, SLC20A1, BTG3, IFITM3, BGN, CYB561, TBC1D1, PJA1, CAVIN3,
SGCE, RPIA, GYG2, IKBKE, MRPS28, KLHL23, METTL9, SETBP1, SEMA3E, CDC45, MCM6, ZNF706, CCKBR, MEOX1, NRXN1, PRDX2, TGFB1I1, TMEM14B, CCL19, AKAP7, YEATS4, PPP1R9A, PRELID3B, S100A11

Link: https://ncbi.nlm.nih.gov/gene/6046
